Gene set: CPC014 HA1E 6H-BRD-U32365159-10.0
Species: Homo sapiens
Database: Enrichr library LINCS L1000 Chem Pert
Set type: genes differentially expressed after treatment with a drug or compound
Resource: https://clue.io/

Up-regulated or higher (44):
- ADH5 (alcohol dehydrogenase 5 (class III), chi polypeptide)
- AGPAT5 (1-acylglycerol-3-phosphate O-acyltransferase 5)
- AKAP13 (A-kinase anchoring protein 13)
- AMT (aminomethyltransferase)
- AMZ2 (archaelysin family metallopeptidase 2)
- ANK1 (ankyrin 1)
- ANKRD36BP2 (ankyrin repeat domain 36B pseudogene 2)
- ANO10 (anoctamin 10)
- APOC4 (apolipoprotein C4)
- ASRGL1 (asparaginase and isoaspartyl peptidase 1)
- ATXN10 (ataxin 10)
- AURKA (aurora kinase A)
- C5 (complement C5)
- CBLL1 (Cbl proto-oncogene like 1)
- CD58 (CD58 molecule)
- CENPN (centromere protein N)
- CEP104 (centrosomal protein 104)
- CLEC16A (C-type lectin domain containing 16A)
- CLTA (clathrin light chain A)
- CMPK1 (cytidine/uridine monophosphate kinase 1)
- CPNE3 (copine 3)
- DSP (desmoplakin)
- EPB41L1 (erythrocyte membrane protein band 4.1 like 1)
- EPS8 (EGFR pathway substrate 8, signaling adaptor)
- FADS1 (fatty acid desaturase 1)
- FGA (fibrinogen alpha chain)
- GCLC (glutamate-cysteine ligase catalytic subunit)
- GHR (growth hormone receptor)
- GORASP2 (golgi reassembly stacking protein 2)
- GRID2 (glutamate ionotropic receptor delta type subunit 2)
- GUF1 (GTP binding elongation factor GUF1)
- IL16 (interleukin 16)
- MBNL1 (muscleblind like splicing regulator 1)
- MNAT1 (MNAT1 component of CDK activating kinase)
- NRIP2 (nuclear receptor interacting protein 2)
- NRIP3 (nuclear receptor interacting protein 3)
- PMP22 (peripheral myelin protein 22)
- PTK2B (protein tyrosine kinase 2 beta)
- SLC27A3 (solute carrier family 27 member 3)
- TPI1 (triosephosphate isomerase 1)
- TRIM13 (tripartite motif containing 13)
- WASHC3 (WASH complex subunit 3)
- ZNF10 (zinc finger protein 10)
- ZNF813 (zinc finger protein 813)

Down-regulated or lower (42):
- ADAMTS7 (ADAM metallopeptidase with thrombospondin type 1 motif 7)
- AKIRIN2-AS1
- AKR1A1 (aldo-keto reductase family 1 member A1)
- ANO2 (anoctamin 2)
- AP1M2 (adaptor related protein complex 1 subunit mu 2)
- ARHGAP22 (Rho GTPase activating protein 22)
- ARHGAP28 (Rho GTPase activating protein 28)
- ATP5F1D (ATP synthase F1 subunit delta)
- ATP5MJ (ATP synthase membrane subunit j)
- CACNA1I (calcium voltage-gated channel subunit alpha1 I)
- CAPG (capping actin protein, gelsolin like)
- CCDC33 (coiled-coil domain containing 33)
- CCDC40 (coiled-coil domain 40 molecular ruler complex subunit)
- CD164 (CD164 molecule)
- CLEC7A (C-type lectin domain containing 7A)
- CTAGE11P (CTAGE family member 11, pseudogene)
- CXCR5 (C-X-C motif chemokine receptor 5)
- DCP1A (decapping mRNA 1A)
- DMP1 (dentin matrix acidic phosphoprotein 1)
- DTNA (dystrobrevin alpha)
- ENDOU (endonuclease, poly(U) specific)
- FAM149B1 (family with sequence similarity 149 member B1)
- FDFT1 (farnesyl-diphosphate farnesyltransferase 1)
- FFAR2 (free fatty acid receptor 2)
- HAVCR1 (hepatitis A virus cellular receptor 1)
- HTR5A (5-hydroxytryptamine receptor 5A)
- IGFBP1 (insulin like growth factor binding protein 1)
- ILK (integrin linked kinase)
- ITSN1 (intersectin 1)
- KAT2B (lysine acetyltransferase 2B)
- KNL1 (kinetochore scaffold 1)
- LINC01565 (long independently transcribed non-coding RNA 1565)
- NALF2 (NALCN channel auxiliary factor 2)
- NOP14-AS1 (NOP14 antisense RNA 1)
- NPAS2 (neuronal PAS domain protein 2)
- PSMD9 (proteasome 26S subunit, non-ATPase 9)
- PTPRF (protein tyrosine phosphatase receptor type F)
- RTN2 (reticulon 2)
- TCF12 (transcription factor 12)
- TIMM22 (translocase of inner mitochondrial membrane 22)
- ZNF821 (zinc finger protein 821)
- ZNF83 (zinc finger protein 83)
